Set: QA-87-NQ04_0.01uM
Species: Homo sapiens
Database: Harmonizome dataset NIBR DRUG-seq U2OS MoA Box Gene Expression Profiles
Description: Dose=0.01uM, 5-(Methylamino)-2-(naphthalen-1-yl)-1,3-oxazole-4-carbonitrile, ALOX15 gene inhibitor targeting ALOX15 (Novartis, 664510)
Link: https://pubchem.ncbi.nlm.nih.gov/compound/664510
Set type: drug perturbation
Association: gene-drug perturbation associations by differential expression of gene following drug perturbation
Measurement: gene expression by RNA-seq

Increased expression (15):
ATP5MF, ELOB, RPS27, TMEM258, PPDPF, XAGE1A, RPS7, RPL31, RPL38, SNRPD2, RPL41, RPLP1, MT1E, AKR1D1, FAU

Decreased expression (5):
LRRC37B, NFKBIA, TMEM230, CNOT10, HLA-B
